CRCGN015_MCF10A.WT.HP_24H:B11
Homo sapiens, Harmonizome dataset Carcinogenome Chemical Perturbation Carcinogenicity Signatures

sulfuric acid compound with 2-methyl-1,4-benzenediamine (1:1) 33.45 um perturbation at 24 h in MCF10A.WT.HP (Carcinogenome)

Set type: small molecule perturbation
Association: gene-small molecule perturbation associations by differential expression of gene following small molecule perturbation
Measurement: gene expression by L1000 assay

Increased expression (46):
- TXNRD1 (thioredoxin reductase 1)
- PRR7 (proline rich 7, synaptic)
- KLHL21 (kelch like family member 21)
- GLRX (glutaredoxin)
- ADGRE5 (adhesion G protein-coupled receptor E5)
- CANT1 (calcium activated nucleotidase 1)
- PPP1R13B (protein phosphatase 1 regulatory subunit 13B)
- RRS1 (regulator of ribosome synthesis 1)
- GNAI1 (G protein subunit alpha i1)
- HYOU1 (hypoxia up-regulated 1)
- CISD1 (CDGSH iron sulfur domain 1)
- NUCB2 (nucleobindin 2)
- MLLT11 (MLLT11 transcription factor 7 cofactor)
- SERPINB8 (serpin family B member 8)
- PTPN1 (protein tyrosine phosphatase non-receptor type 1)
- CTSL (cathepsin L)
- RAI14 (retinoic acid induced 14)
- IL1B (interleukin 1 beta)
- SLC67A1 (solute carrier family 67 member 1)
- GPC1 (glypican 1)
- ZNF589 (zinc finger protein 589)
- CDPF1 (cysteine rich DPF motif domain containing 1)
- SNAI2 (snail family transcriptional repressor 2)
- SQOR (sulfide quinone oxidoreductase)
- TIPARP (TCDD inducible poly(ADP-ribose) polymerase)
- CADM1 (cell adhesion molecule 1)
- LCE2B (late cornified envelope 2B)
- CEMIP2 (cell migration inducing hyaluronidase 2)
- CAMTA2 (calmodulin binding transcription activator 2)
- FAH (fumarylacetoacetate hydrolase)
- CPSF7 (cleavage and polyadenylation specific factor 7)
- TIMM22 (translocase of inner mitochondrial membrane 22)
- APBB2 (amyloid beta precursor protein binding family B member 2)
- HMOX1 (heme oxygenase 1)
- GARRE1 (granule associated Rac and RHOG effector 1)
- IGHMBP2 (immunoglobulin mu DNA binding protein 2)
- LOC102724023 (glutamine amidotransferase class 1 domain containing 3B)
- IL20RA (interleukin 20 receptor subunit alpha)
- OMD (osteomodulin)
- GPRASP1 (G protein-coupled receptor associated sorting protein 1)
- MTA1 (metastasis associated 1)
- UGT1A8 (UDP glucuronosyltransferase family 1 member A8)
- RAP1GAP (RAP1 GTPase activating protein)
- FMO1 (flavin containing dimethylaniline monoxygenase 1)
- CCNA1 (cyclin A1)
- SREK1IP1 (SREK1 interacting protein 1)

Decreased expression (75):
STMN1 ITGAE CCNB2 KIF14 UBE2C TXNDC9 TOP2A KDM3A CIAPIN1 UBE3C FABP5 BASP1 KIF20A EZH2 NLRP4 CD320 UFM1 ASPM BIRC5 TUBB6 GNAS THAP11 NUSAP1 P2RX5 CDK1
NCAPH CCNA2 TPX2 RPA3 USP39 MAD2L1 NCAPG2 CKAP2 MSMO1 RPL39L DCK KIF23 RACGAP1 TP53 DLGAP5 KIF4A LBR TTK HADH CDKN3 CHMP1A FBXO5 NEK2 UBR7 HYAL2
LZTFL1 TUBA1C GINS2 PSRC1 FANCI CMC2 CRY1 B4GAT1 DBNDD1 CDC45 PSME1 BCL7B KIF15 SLC27A5 DDIT4 HMMR NUP85 TUBA1B NFIL3 CENPU AURKA MCRS1 PSIP1 LY86 CDC20
